Silenced gene: CHMP1B
Species: Homo sapiens
Database: CM4AI KOLF21J CRISPRi Gene Perturbation Atlas, Harmonizome

Up-regulated genes (254):
A2ML1 ABCA8 ABCB1 ABCB11 ABCD1 ACSM1 ACTL10 ADAM18 ADAMTSL2 ADAMTSL5 ADAT3 ADORA3 AGBL4 AGXT2 AKNAD1 AKR1C2 AKR7A3 ALX4 ANKRD34A ANKRD40CL AP5S1 ARHGEF3 ARL6IP1 ASCL2 BCL2L14
BIN2 BIRC7 BNC1 BPIFB3 BRF1 BTNL9 C1QTNF1 C6orf15 C8orf76 CA6 CAMTA2 CASQ1 CBLIF CCDC154 CCDC17 CCDC9 CCN6 CD86 CDC37L1 CELA2A CEP295NL CFAP276 CFAP97D2 CH25H CKS2
CLDN2 CLEC20A COX6A2 COX7B2 CPLX4 CREB1 CRHR1 CTSB CYP27B1 DBH DEFB109B DISC1 DMRTB1 DNAJC22 DPH6 DPPA3 DPY19L2 DYNLT4 ENTHD1 ENTPD3 EPHB3 EPYC ERAP2 ESYT2 EVI5
FAM180A FAM209A FAM76A FBXO36 FBXO39 FBXO45 FCN1 FGF9 FIBIN FLACC1 FPR2 FTSJ1 FUT3 GBP7 GDF10 GLE1 GLT6D1 GMNC GNA15 GPATCH1 GPR37L1 GPR75 GRIK5 GTF2E1 H1-6
H1-8 H2BW2 HEATR1 HES3 HPGD HS2ST1 HTR3D IAPP ICAM2 IL17REL INTS7 JUN KCNMB1 KCNMB4 KMT5B KRT15 LECT2 LHFPL7 LHX5 LILRB3 LMCD1 LRP8 LRRC26 LRRC70 LSR
LTF LY6G5B LY6G6D LYG2 LYSMD2 MAB21L4 ME2 MEIKIN MEPE MFSD12 MIMS1 MMP12 MMP13 MRLN MSANTD1 MUC16 MUCL1 MUCL3 MYH4 MYH7B NAA11 NACAD NAGA NCK1 NGLY1
NOTUM NPAP1 NPB NPLOC4 NPPA NR1H4 NUP205 NWD1 OCM OR2L2 ORM2 OVCH1 P2RX4 PADI1 PARPBP PCDHGA12 PCDHGB3 PCDHGB6 PEAR1 PGA3 PGBDF PGM2 PI4K2B PITX3 PLA1A
PLS3 PLXNA1 PMP2 PNOC PRKCG PRR35 PSAP PSKH2 PSME1 PTGER2 PTPRH PTX3 RALGAPA2 RIMKLB RLBP1 RNF17 RNF215 RNF224 RPN2 RSAD2 SDR16C5 SEC14L3 SERPINB2 SERPINB5 SERPINE3
SFTPB SGPL1 SH2D4B SLC15A5 SLC25A52 SLC2A2 SLC34A3 SLC46A2 SLC4A9 SMIM5 SPDYE5 SPINK4 SPINK6 SPP1 SRGN SSR4 ST3GAL4 SYNDIG1L TBC1D26 TBXT TCN1 TEKT2 TEX13C TEX38 TFAP2A
TFE3 TFF2 THOC6 THTPA TLR8 TM4SF1 TMEM235 TMEM275 TMEM40 TMIGD3 TMPRSS7 TSPAN8 TSSK4 TTC9B TVP23C UBLCP1 USP19 VAMP3 VCL VCX3A WASL WNT7B XAF1 ZKSCAN7 ZMAT2
ZNF442 ZNF503 ZNF556 ZSCAN18
